Gene list: BRD-K43389698_BMS-387032_HME1_24_h_0.37_um
Species: Homo sapiens
Database: Harmonizome dataset LINCS L1000 CMAP Signatures of Differentially Expressed Genes for Small Molecules
Set type: small molecule perturbation
Association: gene-small molecule associations by differential expression of gene following small molecule perturbation
Measurement: gene expression by L1000 assay

Increased expression (141):
- 1060P11.3
- ABCB1 (ATP binding cassette subfamily B member 1)
- ACKR3 (atypical chemokine receptor 3)
- ACP5 (acid phosphatase 5, tartrate resistant)
- ALDH5A1 (aldehyde dehydrogenase 5 family member A1)
- AMFR (autocrine motility factor receptor)
- ANO1 (anoctamin 1)
- AQP1 (aquaporin 1 (Colton blood group))
- ATF3 (activating transcription factor 3)
- ATP2B2 (ATPase plasma membrane Ca2+ transporting 2)
- ATXN1 (ataxin 1)
- BEX1 (brain expressed X-linked 1)
- BHLHE40 (basic helix-loop-helix family member e40)
- BIRC2 (baculoviral IAP repeat containing 2)
- BIRC3 (baculoviral IAP repeat containing 3)
- BSCL2 (BSCL2 lipid droplet biogenesis associated, seipin)
- CADM1 (cell adhesion molecule 1)
- CCL20 (C-C motif chemokine ligand 20)
- CCN2 (cellular communication network factor 2)
- CD3D (CD3 delta subunit of T-cell receptor complex)
- CD4 (CD4 molecule)
- CD84 (CD84 molecule)
- CDH11 (cadherin 11)
- CERS6 (ceramide synthase 6)
- CFD (complement factor D)
- CLEC11A (C-type lectin domain containing 11A)
- CLU (clusterin)
- COG5 (component of oligomeric golgi complex 5)
- COL11A1 (collagen type XI alpha 1 chain)
- CPE (carboxypeptidase E)
- CREB1 (cAMP responsive element binding protein 1)
- CTSB (cathepsin B)
- CTSZ (cathepsin Z)
- CXCL8 (C-X-C motif chemokine ligand 8)
- CYB561 (cytochrome b561)
- CYFIP2 (cytoplasmic FMR1 interacting protein 2)
- CYP2J2 (cytochrome P450 family 2 subfamily J member 2)
- CYP39A1 (cytochrome P450 family 39 subfamily A member 1)
- DMXL2 (Dmx like 2)
- ECM1 (extracellular matrix protein 1)
- EGR1 (early growth response 1)
- EGR3 (early growth response 3)
- EIF5A (eukaryotic translation initiation factor 5A)
- ENO2 (enolase 2)
- EPHX1 (epoxide hydrolase 1)
- ESR1 (estrogen receptor 1)
- FABP6 (fatty acid binding protein 6)
- FAM162A (family with sequence similarity 162 member A)
- FLRT2 (fibronectin leucine rich transmembrane protein 2)
- FOSB (FosB proto-oncogene, AP-1 transcription factor subunit)
- FYB1 (FYN binding protein 1)
- GADD45B (growth arrest and DNA damage inducible beta)
- GAP43 (growth associated protein 43)
- GLIPR1 (GLI pathogenesis related 1)
- GLT8D2 (glycosyltransferase 8 domain containing 2)
- GPM6A (glycoprotein M6A)
- GPRASP1 (G protein-coupled receptor associated sorting protein 1)
- GRN (granulin precursor)
- HDAC9 (histone deacetylase 9)
- HLA-DMA (major histocompatibility complex, class II, DM alpha)
- HMOX1 (heme oxygenase 1)
- HS2ST1 (heparan sulfate 2-O-sulfotransferase 1)
- ID3 (inhibitor of DNA binding 3)
- IDS (iduronate 2-sulfatase)
- IER3 (immediate early response 3)
- IGFBP3 (insulin like growth factor binding protein 3)
- IGFBP5 (insulin like growth factor binding protein 5)
- ITFG1 (integrin alpha FG-GAP repeat containing 1)
- ITM2A (integral membrane protein 2A)
- ITM2C (integral membrane protein 2C)
- KCNAB2 (potassium voltage-gated channel subfamily A regulatory beta subunit 2)
- KLF10 (KLF transcription factor 10)
- KRT19 (keratin 19)
- LEFTY1 (left-right determination factor 1)
- LOC100505650
- LRRC17 (leucine rich repeat containing 17)
- MAGEA12 (MAGE family member A12)
- MAGEA3 (MAGE family member A3)
- MAGEA6 (MAGE family member A6)
- MAOA (monoamine oxidase A)
- MATN2 (matrilin 2)
- ME1 (malic enzyme 1)
- MLF1 (myeloid leukemia factor 1)
- MLLT11 (MLLT11 transcription factor 7 cofactor)
- MMP1 (matrix metallopeptidase 1)
- MMP9 (matrix metallopeptidase 9)
- MXI1 (MAX interactor 1, dimerization protein)
- NDRG1 (N-myc downstream regulated 1)
- NR4A1 (nuclear receptor subfamily 4 group A member 1)
- NR4A2 (nuclear receptor subfamily 4 group A member 2)
- NR4A3 (nuclear receptor subfamily 4 group A member 3)
- NUPR1 (nuclear protein 1, transcriptional regulator)
- PAWR (pro-apoptotic WT1 regulator)
- PCBP2 (poly(rC) binding protein 2)
- PDCD4 (programmed cell death 4)
- PDK4 (pyruvate dehydrogenase kinase 4)
- PLBD1 (phospholipase B domain containing 1)
- PPT1 (palmitoyl-protein thioesterase 1)
- PRKAR2B (protein kinase cAMP-dependent type II regulatory subunit beta)
- PRKCH (protein kinase C eta)
- PTPRD (protein tyrosine phosphatase receptor type D)
- PTPRO (protein tyrosine phosphatase receptor type O)
- QPCT (glutaminyl-peptide cyclotransferase)
- RAMP1 (receptor activity modifying protein 1)
- RBP1 (retinol binding protein 1)
- REG1A (regenerating family member 1 alpha)
- RGS5 (regulator of G protein signaling 5)
- RNASET2 (ribonuclease T2)
- SATB2 (SATB homeobox 2)
- SCG5 (secretogranin V)
- SCGB2A1 (secretoglobin family 2A member 1)
- SDC2 (syndecan 2)
- SEL1L3 (SEL1L family member 3)
- SERPINA5 (serpin family A member 5)
- SERPINF1 (serpin family F member 1)
- SFRP4 (secreted frizzled related protein 4)
- SH2D1A (SH2 domain containing 1A)
- SH3BGRL (SH3 domain binding glutamate rich protein like)
- SLC39A6 (solute carrier family 39 member 6)
- SMYD3 (SET and MYND domain containing 3)
- SNX10 (sorting nexin 10)
- SPON1 (spondin 1)
- SST (somatostatin)
- TFF3 (trefoil factor 3)
- TGFBI (transforming growth factor beta induced)
- TMEM123 (transmembrane protein 123)
- TMEM45A (transmembrane protein 45A)
- TMOD1 (tropomodulin 1)
- TPD52 (tumor protein D52)
- TPP1 (tripeptidyl peptidase 1)
- TRBC1 (T cell receptor beta constant 1)
- TSPAN7 (tetraspanin 7)
- TUSC3 (tumor suppressor candidate 3)
- TYROBP (transmembrane immune signaling adaptor TYROBP)
- UCP2 (uncoupling protein 2)
- VNN1 (vanin 1)
- WIF1 (Wnt inhibitory factor 1)
- WT1 (WT1 transcription factor)
- XIST (X inactive specific transcript)
- ZFPM2 (zinc finger protein, FOG family member 2)
- ZNF91 (zinc finger protein 91)

Decreased expression (69):
- PTMA (prothymosin alpha)
- BIN1 (bridging integrator 1)
- CA2 (carbonic anhydrase 2)
- TUBB3 (tubulin beta 3 class III)
- CCNB2 (cyclin B2)
- CDC20 (cell division cycle 20)
- ARNT2 (aryl hydrocarbon receptor nuclear translocator 2)
- IGFBP6 (insulin like growth factor binding protein 6)
- PACSIN2 (protein kinase C and casein kinase substrate in neurons 2)
- LBR (lamin B receptor)
- GABRP (gamma-aminobutyric acid type A receptor subunit pi)
- RABGAP1 (RAB GTPase activating protein 1)
- TRAM2 (translocation associated membrane protein 2)
- DKK1 (dickkopf Wnt signaling pathway inhibitor 1)
- MKI67 (marker of proliferation Ki-67)
- FSCN1 (fascin actin-bundling protein 1)
- ALDH3A1 (aldehyde dehydrogenase 3 family member A1)
- CKS1B (CDC28 protein kinase regulatory subunit 1B)
- CCNA2 (cyclin A2)
- RASA1 (RAS p21 protein activator 1)
- PCM1 (pericentriolar material 1)
- STOM (stomatin)
- PNP (purine nucleoside phosphorylase)
- IGFBP4 (insulin like growth factor binding protein 4)
- CCNF (cyclin F)
- PTX3 (pentraxin 3)
- NUP62 (nucleoporin 62)
- CSE1L (chromosome segregation 1 like)
- TGFBR2 (transforming growth factor beta receptor 2)
- SYNCRIP (synaptotagmin binding cytoplasmic RNA interacting protein)
- MKNK2 (MAPK interacting serine/threonine kinase 2)
- HOXA5 (homeobox A5)
- UBE2C (ubiquitin conjugating enzyme E2 C)
- DDX3Y (DEAD-box helicase 3 Y-linked)
- GAS1 (growth arrest specific 1)
- AUTS2 (activator of transcription and developmental regulator AUTS2)
- PCNA (proliferating cell nuclear antigen)
- RPS4Y1 (ribosomal protein S4 Y-linked 1)
- NPY1R (neuropeptide Y receptor Y1)
- NFIB (nuclear factor I B)
- TUBB6 (tubulin beta 6 class V)
- PLCXD1 (phosphatidylinositol specific phospholipase C X domain containing 1)
- DNAJB1 (DnaJ heat shock protein family (Hsp40) member B1)
- MRPL15 (mitochondrial ribosomal protein L15)
- SNRPB (small nuclear ribonucleoprotein polypeptides B and B1)
- DDIT4 (DNA damage inducible transcript 4)
- LTF (lactotransferrin)
- EFS (embryonal Fyn-associated substrate)
- PLK1 (polo like kinase 1)
- MAT2A (methionine adenosyltransferase 2A)
- AGTR1 (angiotensin II receptor type 1)
- MYBPC1 (myosin binding protein C1)
- SERPINB5 (serpin family B member 5)
- CKS2 (CDC28 protein kinase regulatory subunit 2)
- SPINK1 (serine peptidase inhibitor Kazal type 1)
- HSPA8 (heat shock protein family A (Hsp70) member 8)
- TOP2A (DNA topoisomerase II alpha)
- UAP1 (UDP-N-acetylglucosamine pyrophosphorylase 1)
- HPGD (15-hydroxyprostaglandin dehydrogenase)
- KRT7 (keratin 7)
- C2CD5 (C2 calcium dependent domain containing 5)
- CEACAM1 (CEA cell adhesion molecule 1)
- PXDN (peroxidasin)
- UBE2S (ubiquitin conjugating enzyme E2 S)
- CDC25B (cell division cycle 25B)
- POSTN (periostin)
- CENPA (centromere protein A)
- MAP4K4 (mitogen-activated protein kinase kinase kinase kinase 4)
- ATP1B1 (ATPase Na+/K+ transporting subunit beta 1)
